SA-85148
Homo sapiens, Harmonizome dataset LINCS L1000 CMAP Chemical Perturbation Consensus Signatures

Set type: small molecule perturbation
Association: gene-small molecule associations by differential expression of gene following small molecule perturbation
Measurement: gene expression by L1000 assay

Increased expression (1):
- MAP7 (microtubule associated protein 7)
